Organism: Homo sapiens
Source: Harmonizome dataset NIBR DRUG-seq U2OS MoA Box Gene Expression Profiles
Set type: drug perturbation
Association: gene-drug perturbation associations by differential expression of gene following drug perturbation
Measurement: gene expression by RNA-seq

Increased expression (23):
- LOC112694756 (uncharaterized LOC112694756)
- GAPDH (glyceraldehyde-3-phosphate dehydrogenase)
- PGK1 (phosphoglycerate kinase 1)
- SERF2 (small EDRK-rich factor 2)
- NDUFS4 (NADH:ubiquinone oxidoreductase subunit S4)
- DDIT4 (DNA damage inducible transcript 4)
- RHOG (ras homolog family member G)
- TMEM258 (transmembrane protein 258)
- RPL18 (ribosomal protein L18)
- PPDPF (pancreatic progenitor cell differentiation and proliferation factor)
- TPI1 (triosephosphate isomerase 1)
- RPL36 (ribosomal protein L36)
- RPL18A (ribosomal protein L18a)
- RPL15 (ribosomal protein L15)
- PHPT1 (phosphohistidine phosphatase 1)
- RPL41 (ribosomal protein L41)
- RPS10 (ribosomal protein S10)
- S100A9 (S100 calcium binding protein A9)
- RPS19 (ribosomal protein S19)
- HSPB1 (heat shock protein family B (small) member 1)
- RPL37 (ribosomal protein L37)
- RPL29 (ribosomal protein L29)
- RPL13A (ribosomal protein L13a)

Gene set: BD-59-TG01_10uM
Dose=10uM, 4-(2'-methoxyphenyl)-1-(2'-(N-(2''-pyridinyl)-4-iodobenzamido)ethyl)piperazine, alpha-Adrenoceptor Antagonists targeting ADRA1B (Novartis, 4658)
Link: https://pubchem.ncbi.nlm.nih.gov/compound/4658
